Organism: Homo sapiens
Source: Harmonizome dataset CM4AI KOLF21J CRISPRi Gene Perturbation Atlas
Set type: gene perturbation
Association: gene-gene perturbation associations by differential expression of gene A following perturbation of gene B
Measurement: gene expression by RNA-seq

Increased expression (287):
KLK11, HES2, PDF, SLC23A1, CSNK2A3, CAMK2B, FAM228A, F5, ARMC12, LACTBL1, TBPL2, FOSB, MAEL, DMP1, TBC1D26, SERPINA5, ADGRG3, RERGL, GOLGA8R, ZPLD1, CD8A, MMP12, INHBC, BTBD19, RAMP3,
WNT9B, BSND, OR2AG1, CYP2E1, NANOS3, OR52A5, MFAP5, GJB2, UNC13C, OR2B6, DAPP1, SLC22A13, LILRB4, TMEM151A, CD209, TNFSF18, HCRTR2, ADGB, UBE2U, OR1G1, PCDHGA11, SOST, PITX1, ANKRD30B, GALNT5,
ZNF648, LANCL3, CEACAM21, FAM9B, ADH7, TAS2R10, SFTPB, C3orf22, FSCN2, SLC28A2, KCNE1, OR5V1, CRYGN, BFSP2, CIMIP1, MMP10, SLC26A4, H4C6, ELOVL3, DNAAF1, TBC1D3L, ADRB1, NHLH1, MYEOV, WNT16,
UGT2B4, OSTN, H4C12, FAM131C, PNLIPRP3, ST6GALNAC1, C3AR1, AKR1C8, ODAPH, CATSPERZ, MPIG6B, TMEM266, RTL9, CCDC198, CCN3, ANGPTL8, H1-6, GIPC3, BARX2, TACR2, PIGZ, CCDC116, HLX, SLFN11, CD5,
ALB, CSRP3, LAX1, SLC6A2, UCN, SLC5A7, SLC22A16, SLC22A10, OR2A1, EXOC3L4, TIMM10, C1QTNF8, TFEC, OVOL3, CACNA1S, MAG, CLDN9, PTPRH, GGT5, ACTL8, SACK1A, ANKRD62, GLYATL3, KCNK9, RSAD2,
SLN, RBBP8NL, SH2D1B, NXNL1, POF1B, BCL2L15, CDHR3, KLHL10, KRTAP21-2, CLEC7A, LAMB4, PCDHGB5, PCDHGB1, PLA2G2C, CCDC154, CCDC152, POU4F3, AQP7, GLOD5, TAS2R50, SLC38A8, PRH2, KLK3, CTXN2, TAAR1,
BSPH1, TF, AMN, AGAP2, IL40, VWA3B, BPIFB1, LHX3, HPX, SERINC4, CLEC4D, TMEM139, NUPR1, COX7B2, VWA3A, FCRLB, DMRTB1, ACTR3C, SLX1A, ADRA1B, EVI2A, SOSTDC1, HHIPL2, GOLGA8S, TMPRSS15,
KCNJ15, BCL2A1, OR56B1, GCM1, ZBED6, C4BPA, MZB1, RRAD, DMRTC1, PSORS1C2, STMND1, HEPN1, TRIM29, PPP1R3A, SUN3, NXF3, DMTN, TAS2R42, DHRS7C, SP100, RALBP1, EIF3CL, DCTN4, CLN3, SRC,
RNF112, PKP4, ABI2, BICD1, LNPEP, MUC20, CRHR1, HMGN5, GALNT14, CACHD1, STX18, WIPF1, SHC4, CDHR5, TASOR2, TMX4, NAA80, PATL1, ZSCAN30, SHANK1, RELA, ARHGEF10L, THOC3, ACTR2, BCL2L14,
BCS1L, GRID2, CNTN3, TMEM82, EBF3, SLITRK1, CXCR5, MORC4, NEMP2, AGTPBP1, TOP1MT, NAA30, CALML4, MACC1, KLHL13, CYBC1, ERC1, PIP5K1B, TLE5, LZTR1, CFAP410, KIF26A, ACAD9, MOXD1, CFAP36,
ZC3H18, CCDC47, OAT, ACP2, FER1L5, TMEM68, ZNF254, EFCAB10, GALNS, PHEX, NR2C2, ADAMTS20, FGD6, BAHD1, MYCL, LHX8, FNDC10, MFSD6, ACSL4, RACGAP1, PNKP, NOD2, TOMM40L, FGF9, FNDC1,
GPR156, NLRC3, KCNJ8, LIPT2-AS1, FBXO38, KCNK7, GYPE, CFAP90, PDE7A, PDLIM5, NKAIN3, CCDC117

Decreased expression (144):
ZNF284, SNAP91, MADCAM1, MYL11, BAP1, TMPRSS5, DES, SCN7A, C1QTNF2, IL17D, ZNF703, ABHD15, GPR83, SPATA32, STAR, TMEM217, TRIM73, TNS2, TTC36, SLC25A45, CHRNB2, EPPIN, PRELP, BMP1, TINF2,
CNTN6, HEYL, SRSF12, PTPN23, MGAT4B, EIF2S3B, CDH26, ACTN2, RPS27A, UPK1B, RASL11A, TMPRSS6, CFAP43, ZNG1B, POLR1F, RSPO2, VSIG1, CFL1, SLC35G2, SGCE, TNFAIP8L2-SCNM1, SETX, HNRNPA1L3, ACOX3, TCL1B,
LLGL2, TZMP1, TRIOBP, PARP6, EEF2KMT, MCMDC2, NDUFAF3, MTSS1, H2AC11, UGDH, IPPK, PFN2, RPS24, IGHMBP2, NME2, RBX1, ENO2, ARL1, ATG4C, CDH23, CYP39A1, BEST2, KCNAB1, KLF9, RPS9,
MAPK15, PFKFB1, NRBP2, TIMP2, TMCC2, TIPE3, SDHC, SULT1A2, OR2A14, MECOM, DAD1, HARBI1, PHC3, FAM117B, RPL18, TOMM22, SEMA3F, RPS14, MKRN2OS, MT1X, CNGB3, NKAIN2, RPL7A, SAMD3, PYM1,
TXN, SNX17, GMCL1, TP53BP1, PPP1R12B, NXT1, C17orf114, DNAI1, GPRASP1, SEC14L5, EPHX1, C16orf86, ZSWIM3, CD55, GPATCH8, ATOSB, CXADR, CYP46A1, FZD2, PCDHA12, YOD1, RUVBL2, SNU13, FGFR3, ZNF233,
TRAPPC13, TTC7A, GPSM1, TMEM184C, LYRM7, PCSK7, IPMK, HLA-F, BOLA2B, MSH4, SETD1B, MALSU1, LAP3, MRPS23, ZNF124, NBPF14, RPL39, SNRPA1, UPF1

Gene set: MATN4
matrilin 4. This gene encodes a member of von Willebrand factor A domain-containing protein family. The proteins of this family are thought to be involved in the formation of filamentous networks in the extracellular matrices of various tissues. This family member is thought to be play a role in reorganizing and regenerating the corneal matrix in granular and lattice type I dystrophies. It may also be involved in wound healing in the dentin-pulp complex. Alternative splicing results in multiple transcript variants. [provided by RefSeq, May 2013] (NCBI Entrez Gene Database, 8785)
